Gene list: CRCGN014_HEPG2_3H:A21
Species: Homo sapiens
Database: Harmonizome dataset Carcinogenome Chemical Perturbation Carcinogenicity Signatures
Description: hexachlorobenzene 2.0 um perturbation at 3 h in HEPG2 (Carcinogenome)
Set type: small molecule perturbation
Association: gene-small molecule perturbation associations by differential expression of gene following small molecule perturbation
Measurement: gene expression by L1000 assay

Increased expression (26):
CHMP6 MSRA STK10 NOTCH1 MAP7 AMDHD2 INPP4B HERC6 SLC75A1 SNAP25 P4HTM PLSCR3 SFTPB NOSIP DENND2D CHN1 CSK CCNA1 RPS6KA1 PRKCH KIF20A KCNK1 WDTC1 POLG2 CCDC85B
EVL

Decreased expression (22):
- OXA1L (OXA1L mitochondrial inner membrane insertase)
- ZNF586 (zinc finger protein 586)
- CD320 (CD320 molecule)
- ZMIZ1 (zinc finger MIZ-type containing 1)
- KDM3A (lysine demethylase 3A)
- EIF5 (eukaryotic translation initiation factor 5)
- LDHD (lactate dehydrogenase D)
- PPP2R5E (protein phosphatase 2 regulatory subunit B'epsilon)
- NFKBIA (NFKB inhibitor alpha)
- IARS2 (isoleucyl-tRNA synthetase 2, mitochondrial)
- STAMBP (STAM binding protein)
- FGFR4 (fibroblast growth factor receptor 4)
- TCEAL4 (transcription elongation factor A like 4)
- MTA1 (metastasis associated 1)
- ARID5B (AT-rich interaction domain 5B)
- COG7 (component of oligomeric golgi complex 7)
- BPHL (biphenyl hydrolase like)
- ST6GALNAC2 (ST6 N-acetylgalactosaminide alpha-2,6-sialyltransferase 2)
- SLC7A5 (solute carrier family 7 member 5)
- TWF2 (twinfilin actin binding protein 2)
- TSKU (tsukushi, small leucine rich proteoglycan)
- SNED1 (sushi, nidogen and EGF like domains 1)
